# FOXO3B

Organism: Homo sapiens
Source: CM4AI KOLF21J CRISPRi Gene Perturbation Atlas, Harmonizome

Up-regulated genes (216):
ABCG4, ACADVL, ACKR1, ACTL10, ADAMTS12, ADAMTSL5, ADRB1, AGAP2, AKTIP, ALOX5AP, APH1A, ARF5, BTNL3, BTNL8, C18orf63, C1orf141, C1QTNF12, C4orf17, C5orf52, CACNG1, CACNG3, CARNS1, CCDC116, CCDC197, CD19,
CD244, CD28, CDCP2, CEACAM20, CELA3B, CEP295NL, CERKL, CETP, CGRRF1, CHI3L2, CIMIP4, CLCA4, CLIC3, COL4A2, CRTC1, CSMD3, CXCR5, DCST1, DDX49, DENND6B, DKC1, DND1, DSG2, DUSP15, EBLN1,
EIF2S3B, ELOVL3, ENTPD8, EPB41L5, EPHA3, FAM133A, FAM186A, FAM25A, FAM90A11, FCRL1, FGFBP1, FOSB, FOXI2, FUT5, GALM, GARIN4, GBX2, GH1, GLP2R, GLT1D1, GLUD2, GMCL2, GNAT1, GNG5B, GOLGA6L2,
GPBAR1, GPRC6A, GYPB, GYS2, H2BC1, H4C9, HBS1L, HBZ, HHEX, HMGB4, HMSD, HOXD1, HPGDS, IFITM2, IFNK, IGF2R, IL10RA, IL5, INHBB, IRX4, ISM2, KDM8, KHDC1L, KLRF2, KRT10,
KRT78, LGALS12, LGALS14, LGSN, LIG3, LOC124903372, LRRC74B, LUC7L3, LYNX1, MAML2, MMRN1, MORC1, MRLN, MROH5, MS4A13, MUC13, MUC21, MYOZ2, NDUFA7, NHERF4, NHLRC4, ODAM, OOSP4A, OR10A2, OR14A2,
OR14J1, OR52H1, OTP, OTUB2, P2RX7, PATE2, PAX4, PCDHGB5, PDIA2, PLEKHG7, PLEKHM1, PNMA5, POU1F1, PPM1D, PPP1R14C, PRSS37, PRSS41, PSME2, PTPN22, PTPRC, RAB3IL1, RAB41, RBP4, RDH14, RIIAD1,
ROPN1L, RPS6KB2, RS1, RXFP2, SAP130, SBSN, SCGB3A1, SCN3A, SEL1L2, SELE, SELP, SERPINA9, SERPINB2, SIM2, SLC22A9, SLC46A3, SLC7A13, SLFN11, SLPI, SMIM5, SNPH, SOWAHA, SPACA4, SPATA3, SPATA31E1,
SPMAP1, SPMIP10, SSMEM1, ST3GAL5, STRC, SUPT7L, TAS1R2, TBC1D21, TBX21, TCF21, TDRD15, TGM7, TH, THEM5, THEMIS, THTPA, TLR1, TMEM191B, TMEM235, TMEM242, TMEM255A, TMEM89, TMPRSS4, TNFRSF13B, TNFSF10,
TPPP, TPSB2, TREH, TREX2, TRIM55, TRNAU1AP, TYROBP, UBASH3B, UGT1A8, UMAD1, UPP2, VIT, WDR64, ZKSCAN8, ZNF578, ZNF705D
